# TSC22D4

Organism: Homo sapiens
Source: CM4AI KOLF21J CRISPRi Gene Perturbation Atlas, Harmonizome

Up-regulated genes (256):
PSD, PCDHGA11, ERVV-2, ANKRD34C, SCT, CHRND, GJB3, FGFBP2, ASCL1, CCNL2, KCNN4, PLA2G10, PLPPR2, SEPTIN14, DNAAF2, CBX7, BTBD17, TTR, ZNF416, MIP, MFAP4, TRPC5OS, CLEC4C, PGBD4, MAMLD1,
LRRK2, KLK11, KRTAP5-11, ZNF396, DGAT2L6, STAC2, ACP1, RGS21, BTLA, EBF2, TATDN1, KLHL4, LCNL1, MRPS17, CCN3, GRAMD4, FCMR, LY75, CACNA1I, RMP64, MS4A4E, OPRK1, FAM228A, H2BC1, ACO1,
CD101, MYOC, CD27, PLA2G2C, OR14A16, RFPL2, CLEC4D, EMP1, LRCH2, ZNF24, CPA3, MROH5, AWAT2, RRAD, PRRG4, SYT4, OR2J2, XTBD1, FITM1, APBB1IP, SPMIP10, CDC20B, DBH, DNAJC25, LAMP5,
DEUP1, GORAB, NAT16, KCNS3, RNASE6, B3GALT1, NPIPB9, UBE2D3, ATP8B4, WFIKKN2, ZNF829, TAFA5, MTMR9, GOLGA8O, BPIFC, ORM2, SPNS3, STYXL2, OR6B1, IL1R2, H1-6, PRDM5, ZNF620, DNAJC5B, SAMD13,
CMYA5, SCN3B, APLN, TLR5, TM4SF20, ITGA2B, LRRC70, PGBDF, ABCG8, PLCXD3, RHBDF2, LRRC9, POU4F2, LBHD1, CYP2C19, LCN12, LY6G5C, ZPLD1, PRB4, CCNG2, SLC22A13, FBP2, DNTT, FCRLB, CEL,
FAT2, AMTN, PIK3R6, ARL3, CLEC1A, SLC35D3, DGKG, SLC6A17, F2RL2, SVEP1, IRGM, PYROXD1, SLC25A29, CFAP95, TMPRSS6, TOPAZ1, PLAAT2, ALG8, SCAND1, LTB4R, PALM3, CD274, HBZ, DGCR6, KCTD11,
OR2B6, GOLGA6L4, SLC41A2, MYCBP2, ACP7, TNFSF15, MRPL42, RXRG, TM4SF1, PDZD9, FGF1, PNMA6F, SF3A1, RNF227, P2RY4, TUBA3D, SLC23A3, LY6L, ATP6V0B, SLC39A5, TMPRSS7, NCF2, SHC1, ABCA10, FUT6,
SNX10, THTPA, WFDC1, HAS1, CORO6, TMEM132E, ALDH5A1, PLA1A, NDUFA5, TF, ALPK2, GPR107, CRYBB3, SP100, GRN, HES5, NIPSNAP3B, TMEM14C, KCNIP3, CCNO, SLC25A3, DACT2, KLHDC1, PNMA8B, UNK,
CYTH4, C22orf31, C6orf118, NPIPB7, TICAM1, ADAM2, OCM, SLAMF8, GRAP, C1QTNF1, GOLGA8R, TBC1D26, STARD6, RIIAD1, DAND5, SAV1, IFNK, RETNLB, CSTPP1, MEIS3, LGALS9, DNAJC12, ZNF217, PIERCE2, FAM133A,
SLC6A20, FCAMR, SELENOO, PDCD1, HJV, DYNAP, VTN, C10orf67, IYD, CXCL2, OR56A3, IFIT1B, SPDYC, NRIP1, LPIN1, PMS1, PFDN2, CRB1, IL11RA, AGAP2, IL18R1, CLEC14A, RBM24, TNR, KLHL31,
SRD5A2, SARAF, HS2ST1, SLC25A2, FAM149B1, MAB21L3
